Organism: Homo sapiens
Source: Enrichr library RummaGEO DrugPerturbations 2025
Set type: genes differentially expressed after treatment with a drug or compound
Resource: https://rummageo.com/

Up-regulated or higher (375):
SALL2, STYX, IGSF8, NDUFS5, SNRPA, ATP6V1A, FZD9, TRMT11, GCDH, SF3B6, PIAS2, NDUFAB1, IPO5, RNF10, CNIH2, MTARC1, KIF5C, ELOB, TSPAN33, TENT5B, HAUS8, COX6A1, SLAIN1, FNBP1L, COXFA4,
SLC19A1, PPT1, NUP43, DSN1, GPLD1, SLC30A9, C2orf15, EPCAM, UBXN2B, EIF4B, TMX1, GEMIN7, TARS2, COX6B1, NAP1L1, ATP5PD, POC1A, LRP8, CNOT1, PPP4R3A, ZMYM2, DIPK1A, UGT3A2, GSC2, ZNF397,
RPL8, WDHD1, AP1M2, CLIC4, NUP54, CD2AP, UGP2, RPL27, ESRP1, SALL4, POLR1D, CDK7, JARID2, WDR45B, CTNNAL1, CCDC92B, TMEM151B, SENP2, OSBPL10, HNRNPL, GSTCD, PFDN4, PANK1, TAF5, PLEKHJ1,
HAUS6, SPPL2A, TUBG1, PHC1, GABPA, GPR19, PCCB, DCP2, SNRPN, NOL11, LSM4, RRAS2, MT1G, GPBP1L1, KDF1, AIF1L, CYP24A1, NCAPG2, LZTS3, RAB3IP, DIAPH3, RNF168, RPS5, CDYL, CKS1B,
MGME1, FBXO22, PPM1B, METTL16, DLGAP5, COASY, ZNF260, KCNS3, CLSTN1, ZDHHC23, TRIAP1, TRIM71, MTO1, ESCO1, TRIM36, GAL3ST3, PSMB9, SINHCAF, UBE2K, YEATS4, GRK3, TNFRSF12A, SP4, ABHD17C, ZNF695,
SIRT1, MSANTD3-TMEFF1, MRPL42, ZNF121, CADPS, ABHD17B, SIX4, PNPLA5, EARS2, TOPORS, BLTP3B, TCOF1, USO1, PDCD2, COBL, PSIP1, ORC3, ARIH2, UBE2G1, RNASEH2A, SMN1, CTBP2, ACTA1, DLST, CLDN7,
STK39, RIMS2, CCT4, ALKAL1, RPS25, COX7C, LARGE2, FSD1, ZCCHC10, CRYBG1, NLN, VRK1, RPL39L, ESRP2, CCNI, ALPL, AEN, RAB3GAP2, MRPS30, STK24, G2E3, NSUN5, DR1, KIF2C, CECR2,
MRGPRF, PMF1-BGLAP, PARG, RPSA, TALDO1, VSIG2, RMI2, SMC6, OCLN, PLAAT3, ZNF273, PARP1, RPS17, MRPL30, RTN3, DCPH1, TERF1, UNC119B, SLC25A4, WNK2, PSRC1, FOXN3, CPLX3, ERBB3, EPHA1,
RPL27A, CHEK2, RFC5, NUDT21, FKBP1B, NAP1L2, EXOSC7, LRRK1, PLEKHA5, RPL37, CADPS2, ABCB6, SLC16A1, MASTL, MBOAT1, COX7A2, DFFA, MIS18A, SNRPD2, CTDSPL2, INTS2, DMKN, FAM131B, PRPF40A, PPL,
RAD23B, APIP, WNK3, DCAF17, MAP7, PDE7A, NCAPG, RND2, PSMB8, MOCOS, FAM169A, FAM135A, THOC3, TRIB1, ANKEF1, ICE2, FEM1B, LCTL, SARS2, CBX1, POLK, NDC80, PKMYT1, ARID3B, SLC25A39,
FOXD3, DPPA4, HMGA1, USP46, RPLP0, PLCH1, NUCKS1, RCAN2, TPD52, IGFBPL1, KPNA6, PRKCI, CENPH, BEND4, PPM1E, USP32, DDX10, WWC1, S100PBP, TRIM14, LSR, CDCP1, MAP2K1, PAIP2B, CAPN1,
GCSH, CHAF1B, CPSF2, LSM5, NUP93, MED12L, OLFM2, WAPL, RPS15, CLDN6, APEH, NGB, MARVELD3, CCNB2, PATJ, TNRC6A, TARS1, PWWP2A, TDRP, GSKIP, ZNF92, SERBP1, LRIG1, RMND5A, ADGRV1,
LIN28A, SLC25A38, UBA2, TTI2, ENOPH1, C1GALT1, GNB5, CKS2, GMFB, MDH1, NDUFB4, B3GAT1, SUMO2, ZFR, USP43, USP48, LNX2, CDC37L1, HLA-DOA, CDK5RAP1, GFM2, SRD5A1, SEPTIN3, FZD5, RPS24,
RGMA, PHLPP2, CXADR, KIF5A, IPO7, TRIM37, ZSCAN10, UIMC1, HMGB3, PRDX1, PPP1CC, CA10, NT5DC2, GET3, AHCY, ZNF398, TRNP1, RBM27, KDM1A, PTTG1, IMPDH2, PARN, SKP1, GSPT2, DENND10,
ANO5, ACTL6B, GABRB3, EIF3L, MLPH, RPL35, ARHGEF19, DKK3, BAG4, ZFP57, PLEKHG4B, BEND3, MRE11, ANKRD24, RNF167, CEP85, BUB1B, BTF3L4, HNRNPA1, USP28, DAZAP1, MDH2, GPR63, MEGF10, PAWR

Down-regulated or lower (340):
ABHD17A, ABHD2, ABI3, ACOT11, ACOX3, ADAMTS10, ADGRA2, AFAP1L1, AGPAT4, AMHR2, AMOTL1, ANKRD36C, ANPEP, AP1M1, APOLD1, ARAP3, ARHGAP29, ARHGAP31, ARHGAP9, ARHGEF12, ARHGEF15, ARHGEF17, ARHGEF3, ARPIN-AP3S2, ASAP1,
ATF7, BAALC, BMP1, BMP2K, BMPR2, C16orf78, C2CD2, C6orf89, C8orf89, CALCOCO1, CAMTA2, CAPN2, CCDC68, CCDC85C, CCRL2, CD164, CD34, CD40, CD47, CDKL1, CFLAR, CLK3, CMTM2, CMTM3, COLGALT1,
CPA4, CPLANE1, CPNE2, CRIP2, CRYBG3, CSAD, CSF1, CSK, CUEDC1, CX3CR1, CXCL10, CYRIA, DAB2, DCHS1, DCTN3, DENND4A, DIPK1B, DISC1, DNAAF9, DOCK1, DUSP19, DUSP7, DYSF, ECE1, EFNB2,
ELMO1, EMCN, EMILIN1, EML3, ENTPD5, EPB41L4A, ERV3-1, EVA1B, EXOC3L1, F2R, F2RL2, FAM120B, FAM89B, FBXO11, FES, FGD5, FKBP15, FKBP7, FKBP9, FLII, FLT4, FN1, FOSL2, FOXA1, FZD4,
GAB2, GAB3, GARRE1, GGACT, GLYCTK, GMFG, GNG11, GOLGA8A, GPSM3, GRK5, GSTK1, GSTM3, HCFC2, HEG1, HGSNAT, HIPK2, HMBOX1, HMCN1, HOOK3, HOXB5, HOXB6, HOXC4, HRNR, IFFO1, IL11RA,
IL6ST, ITGA5, ITGA9, ITPKB, ITPRID2, JCAD, KALRN, KCNH8, KDR, KHNYN, KLF3, KLHL3, KLHL6, KMT2D, LGALS8, LIFR, LIMCH1, LIMS3, LIX1L, LONRF3, LOXL2, LPAR6, LPP, LRRC32, LRRC8C,
LY6G6F, LYST, MAML3, MAN2C1, MAP3K11, MAP4K2, MAPK8IP3, MARCHF8, MAST4, MDFI, MEF2A, MEF2C, MEF2D, MERTK, MICALL1, MIDEAS, MLLT6, MMP14, MMP9, MMRN2, MPRIP, MTHFR, MTR, MTSS1, MYADM,
MYCT1, MYO18A, NAIP, NANOS3, NAV1, NBPF10, NBPF15, NBPF20, NBPF8, NCKAP1L, NECAP2, NFAT5, NIBAN2, NID1, NINL, NISCH, NOD1, NOSTRIN, NPHP3, NPR1, NRG3, OR10G7, OR52P1, P3H1, PABPC4L,
PALM2AKAP2, PARVA, PCDH10, PCDH17, PFKFB4, PHC2, PIEZO2, PIK3R1, PIK3R6, PLA2G4C, PLCB2, PLXND1, PMEL, PML, POLR2J3, PPFIBP1, PPM1F, PPP1R18, PREX1, PSTPIP2, PTCHD4, PTGR3, PTPRB, PTPRE, PXMP2,
PYGO1, PYHIN1, RALGDS, RAMP2, RAPGEF3, RASGRP3, RBFOX2, RBMS3, RCSD1, RDX, RELL1, RFTN2, RGS3, RGS6, RHOBTB2, RHOC, RHOG, RIN1, RIN2, RNASE12, ROBO2, RUSC2, RYR3, S1PR1, SCARF1,
SCUBE1, SEC14L1, SEC24B, SEL1L, SELENOP, SENP7, SERPING1, SETD7, SH2D3C, SH3BP2, SH3GLB1, SH3PXD2A, SHANK3, SHE, SIPA1, SLC27A3, SLC66A2, SMPD1, SMTN, SNX14, SOX6, SPIN4, SPNS2, SPTBN1, SRGAP1,
SRGAP2, SSBP4, SSH1, SSH2, ST3GAL2, STAB1, SULF1, SULT1C4, SYNPO, TAL1, TANC1, TAOK2, TBC1D5, TBC1D9, TCIRG1, TECPR1, TFPI, TGFB1I1, TGFBR3, TGOLN2, TIAM1, TIMP3, TLN1, TLNRD1, TMC6,
TMC8, TMCC3, TNFAIP1, TNFAIP2, TNFRSF1B, TNFRSF4, TNS2, TSHZ1, TSPAN14, TSPAN15, TTC28, TTC3, TYK2, UBA7, UBE3B, ULBP2, UNC13D, USP3, VAMP5, VASH1, VAV3, VIM, VNN2, VPS13C, WASF2,
WIPF1, ZBED6, ZBTB16, ZBTB20, ZBTB38, ZCCHC24, ZEB1, ZEB2, ZFYVE16, ZHX1, ZMIZ1, ZNF25, ZNF316, ZNF503, ZSWIM8

Gene list: GSE176008 4 V 2 AZACITIDINE HUMAN
Study: GSE176008
